Etodolac-24 mg/kg in CMC-Rat-Liver-3d
Rattus norvegicus, Enrichr library DrugMatrix

Set type: genes differentially expressed in rat or human cells and tissues after a compound
Resource: https://ntp.niehs.nih.gov/drugmatrix/

Up-regulated or higher (323):
Cog2, H1f0, Ibsp, Trappc6a, Tmem214, Mst1, Manf, Smpd1, Fmo5, Vps51, Jak3, Copb2, Trim28, Oaf, Arpin, Acads, Fth1, Acp2, Osgin1, Cpn1, Flna, Psmc2, Ip6k1, Cops4, Ccl6,
Nme2, Nop53, Retsat, Hmgn1, Fbxw5, Pcolce, Cnp, Pttg1ip, Abcb6, Yipf5, Pbld1, Rps11, Serpina11, Swi5, Gadd45a, Emc3, Plekhb1, Prxl2b, P4hb, RGD1564906, Acadvl, Use1, Npc2, Sec11c, HSD3B,
Rps3a, C4bpa, Dnajb9, Ppp1ca, Ywhag, Abhd2, Lbp, Jagn1, Slc22a1, Rpl12, Xylb, Dpagt1, Cnpy3, Rpl10a, Prph, Urod, Asgr2, Lsr, Erp29, Stard10, Khk, Tars1, Rpl10, Serpina3n, Rpsa,
Tmed9, CES5, Pgap2, Psmb10, Masp2, Mgat1, Fcgrt, Polr2i, Klkb1, Psmb3, Psme2, Itih3, Eif3g, S100a9, Wbp2, Tprg1l, Gda, Tmem97, Scarb1, Rab17, Nubp1, Rexo2, Haao, Abcb11, Urah,
Rps10, Gsta2, Aspg, Tnfrsf9, Cpt1a, Cxcl12, Anapc2, Asgr1, Maml3, Gtf2b, Mmp2, Cavin3, Mrpl43, C1qa, Plbd2, Creld2, Col18a1, Copz1, Cd74, Serpina10, Timm13, Orm1, Dnlz, Phlda3, Tyrobp,
Diaph1, S100a4, C4bpb, Plpp3, Sdf2l1, Carhsp1, Naxe, Upb1, Amigo3, Fkbp11, Mrps23, Ndufb8, Hspa5, Ncln, Mlycd, A2m, Cuta, Nherf1, Rps19, Smad5, Mrpl17, Pkp2, Exosc4, Rack1, Eif5,
Ubxn6, Jade1, Mrps16, Pabir1, Fads2, Mpst, Tacr1, Rnf19a, Cisd3, Psmb7, Glod5, Manbal, Itpa, Eef2, C13h1orf115, Hpn, Msrb1, Stx5, Cyp2c6, Plac8, Slpi, Fkbp1a, Pitpnb, Slc25a10, Rpl39,
C9, Gc, C5h1orf50, Gabarap, Tmem176a, Wbp1l, Ninj1, Ttn, Cxcl1, Grpel1, Serping1, Net1, Gsap, Sdc2, Serp1, Decr1, Wfdc2, Psme1, Dohh, Arf5, Galnt2, Mvk, Rarres2, Hmga2, Mpp1,
Itih4, Rps15, Mtarc2, Lamtor2, Dnpep, Apobec1, Hsd17b6, Dus1l, Puf60, Psmd3, Cfl1, Cox19, Trappc1, C1s, Gcgr, Mgat4b, Tagln2, Dnajc3, C1qc, Kdelr1, Dnase1l3, Ndufa5, Cd302, Acadl, Isyna1,
Mbd3, Proc, Ssr2, Apoa1, C3, Psmd2, Abcc6, Ndufs7, Tgm2, Rnd2, Tst, Rab11a, Etf1, Arl1, Lcn2, Sod2, Vtn, Myh9, Slc22a18, Pts, Gstp1, Eif4ebp1, Cope, C1qb, Gnmt,
Cebpd, Alad, Gmppa, Stt3b, Irak1, Cnppd1, Bri3, Arhgap8, F10, Stbd1, Slco2b1, Psmd4, Bsg, Nipsnap1, Lman1, Pigr, Hp, Sgta, F5, Scamp4, Tmem223, C2, Stat3, Fuca1, Slc38a3,
Csrp1, Tmem50a, Raly, Jtb, Hsd17b2, Immt, Nlgn2, Fgb, Lgals3bp, Cyp2a2, Pmpca, Adora3, Furin, Tmed10, Akr1a1, Ccs, Acad8, Apoa2, Tln1, RGD1561181, Rpl29, Aif1, Guk1, Ap2m1, Pemt,
Clu, Vim, Ctsl, Macrod1, Dhrs1, Slc22a7, Psmc4, Slc4a4, Stap2, Tmem53, Cp, Mat1a, Thap3, Tuba1b, Nqo1, Tmem205, Lgals3, Pxmp4, Srd5a1, Laptm4b, Arl2bp, Fabp7, Marf1

Down-regulated or lower (277):
Aadac, Aadat, Abat, Acadm, Acat1, Acly, Acox1, Acox2, Acsl1, Acsl4, Acy1, Adh1c, Adhfe1, Adi1, Adss2, Adtrp, Auh, Ahcy, Akr1c14, Akr1d1, Aldh3a2, Aldh6a1, Amfr, Ang, Ankrd13c,
Aox1, Apoc1, Arl6ip5, As3mt, Tat, Atp5f1a, Atp5f1c, Atp5mc3, Atp5pb, Atp5po, Avpr1a, Baat, Bcap31, Bkgd, Bmal1, Btbd1, Btf3, C17h6orf62-ps1, Cbs, Cd14, Cd1d1, Cdc50a, Cdo1, Cebpa, Cept1,
Ces1c, Ces1e, Chpt1, Cisd1, Clpx, Cmbl, Comt, Cops9, Cox5a, Cox7b, Cpb2, Cpeb4, Creg1, Crem, Cth, Ctsc, Ctsh, Cyb5a, Cycs, Cyp1a2, Cyp2c11, Cyp2c22, Cyp2e1, Cyp3a23-3a1, Cyp51,
Dab2ip, Dcxr, Ddc, Depp1, Dgat2, Dhtkd1, Dio1, Dmgdh, Dnajc9, Uox, Dpyd, Dpys, Dram2, Dstn, Dynlt3, Ebp, Echs1, Eef1b2, Ehhadh, Ephx1, Erlin1, Esd, Ethe1, Fabp1, Fam162a,
Fasn, Fbxo9, Fetub, Fmo1, Fmo3, G0s2, G6pc1, Gamt, Gbe1, Gck, Gckr, Gclc, Gclm, Gk, Gls2, Glul, Gnpnat1, Gstm1, Gsta3, Gstt3, Hacl1, Hadh, Hao2, Havcr1, Hibadh, Hrg,
Hsbp1, Hsd17b10, Hsd17b12, Hspa8, Hspb8, Hspe1, Icam1, Igfbp3, Inmt, Inpp5d, Insig2, Ivns1abp, Kank1, Pnp, Kmo, Kynu, Lactb2, Lamp2, Lcat, Ldha, Ldhal1, Lipc, LOC120101643, LOC120102456, Mal2,
Man1a1, Maob, Map2k5, Marchf6, Mbl1, Mcee, Me1, Mgst1, Mif, Mpc1, Mrfap1, Mrpl15, Mrpl18, Mrpl41, Mrps5, Mtch2, Mtor, Napa, Ndfip1, Ndufb5, Ndufb7, Ndufv2, Nfe2l2, Nit2, Nnt,
Npm1, Nrep, Nsdhl, Nudt14, Nudt4, Nudt7, Otc, Pah, Park7, Pcbp1, Pck1, Pecr, Pfkfb1, Pgrmc1, Pgrmc2, Phb2, Plg, Pmvk, Pnrc1, Pon1, Pon2, Popdc2, Ppa1, Ppif, Ppp1r3c,
Ppp4r3a, Prdx1, Prodh1, Prodh2, Psma5, Pxmp2, Rab5if, Ran, Rbm39, Rbp1, Rcbtb2, Rfk, Rida, Rnase4, Rnf130, Rnf5, Rpl23, Rpl32, Rpl6, Rps20, Rps8, Sccpdh, Scp2, Sdhb, Sdhd,
Selenbp1, Selenof, Selenop, Sephs2, Serpina3c, Serpina3m, Serpind1, Sf3b3, Slc10a1, Slc25a25, Slc25a30, Slc2a2, Slc37a4, Slc40a1, Slco1a1, Smim14, Snrnp25, Snx3, Sparc, St3gal6, Stac3, Sult1a1, Sult1e1, Sult2a1, Sypl1,
Tbca, Tcp1, Tent2, Tfrc, Timm23, Timm8a1, Tm4sf4, Tm9sf2, Tmed2, Tmem14c, Tmem150a, Tmem183a, Tmt1a, Tram1, Tsc22d1, Tsku, Txn1, Txnip, Ubl3, Ugp2, Ugt2b15, Uqcrc2, Uqcrh, Vdac2, Zfand6,
Zfp36l1
